# Oleic acid_HEC-1-A

Organism: Homo sapiens
Source: Harmonizome dataset Tahoe Therapeutics Tahoe 100M Perturbation Atlas
Set type: drug perturbation
Association: gene-drug perturbation associations by differential expression of gene following drug perturbation
Measurement: gene expression by RNA-seq

Oleic acid perturbation in HEC-1-A cell line (Tahoe Therapeutics)

Increased expression (100):
- GAPDH (glyceraldehyde-3-phosphate dehydrogenase)
- MYH9 (myosin heavy chain 9)
- EEF2 (eukaryotic translation elongation factor 2)
- HSP90AB1 (heat shock protein 90 alpha family class B member 1)
- FLNA (filamin A)
- FNDC3B (fibronectin type III domain containing 3B)
- NDRG1 (N-myc downstream regulated 1)
- SIPA1L3 (signal induced proliferation associated 1 like 3)
- ANXA2 (annexin A2)
- POTEF (POTE ankyrin domain family member F)
- FTH1 (ferritin heavy chain 1)
- PLEC (plectin)
- HSP90AA1 (heat shock protein 90 alpha family class A member 1)
- GBE1 (1,4-alpha-glucan branching enzyme 1)
- SPTAN1 (spectrin alpha, non-erythrocytic 1)
- IGFBP3 (insulin like growth factor binding protein 3)
- PPP1R15A (protein phosphatase 1 regulatory subunit 15A)
- SMAD3 (SMAD family member 3)
- HELZ (helicase with zinc finger)
- HIVEP2 (HIVEP zinc finger 2)
- ASPH (aspartate beta-hydroxylase)
- PSD3 (pleckstrin and Sec7 domain containing 3)
- HSP90B1 (heat shock protein 90 beta family member 1)
- GPRC5A (G protein-coupled receptor class C group 5 member A)
- IGF2BP2 (insulin like growth factor 2 mRNA binding protein 2)
- ITPR3 (inositol 1,4,5-trisphosphate receptor type 3)
- P4HB (prolyl 4-hydroxylase subunit beta)
- RUNX1 (RUNX family transcription factor 1)
- LOC112694756 (uncharaterized LOC112694756)
- FHIP1A (FHF complex subunit HOOK interacting protein 1A)
- SPTBN1 (spectrin beta, non-erythrocytic 1)
- PKM (pyruvate kinase M1/2)
- PRELID2 (PRELI domain containing 2)
- TBL1XR1 (TBL1X/Y related 1)
- WWC1 (WW and C2 domain containing 1)
- PAX8 (paired box 8)
- NEDD4L (NEDD4 like E3 ubiquitin protein ligase)
- ECT2 (epithelial cell transforming 2)
- KRT7 (keratin 7)
- ERO1A (endoplasmic reticulum oxidoreductase 1 alpha)
- APLP2 (amyloid beta precursor like protein 2)
- NCEH1 (neutral cholesterol ester hydrolase 1)
- P4HA1 (prolyl 4-hydroxylase subunit alpha 1)
- SVIL (supervillin)
- APP (amyloid beta precursor protein)
- SEPTIN9 (septin 9)
- SPAG9 (sperm associated antigen 9)
- PABPC1 (poly(A) binding protein cytoplasmic 1)
- ALCAM (activated leukocyte cell adhesion molecule)
- TJP1 (tight junction protein 1)
- CTNNA1 (catenin alpha 1)
- SNX9 (sorting nexin 9)
- TRIO (trio Rho guanine nucleotide exchange factor)
- FLNB (filamin B)
- ABTB2 (ankyrin repeat and BTB domain containing 2)
- EZR (ezrin)
- H1-0 (H1.0 linker histone)
- ZSWIM6 (zinc finger SWIM-type containing 6)
- PCBP2 (poly(rC) binding protein 2)
- ENO1 (enolase 1)
- DIAPH1 (diaphanous related formin 1)
- PCSK5 (proprotein convertase subtilisin/kexin type 5)
- MYO1E (myosin IE)
- OSBPL10 (oxysterol binding protein like 10)
- ITGB8 (integrin subunit beta 8)
- IQGAP1 (IQ motif containing GTPase activating protein 1)
- TPM4 (tropomyosin 4)
- ERRFI1 (ERBB receptor feedback inhibitor 1)
- GNPDA1 (glucosamine-6-phosphate deaminase 1)
- ITGA3 (integrin subunit alpha 3)
- YWHAZ (tyrosine 3-monooxygenase/tryptophan 5-monooxygenase activation protein zeta)
- AKAP9 (A-kinase anchoring protein 9)
- SRRM2 (serine/arginine repetitive matrix 2)
- ADAM9 (ADAM metallopeptidase domain 9)
- SHB (SH2 domain containing adaptor protein B)
- EEF1A1 (eukaryotic translation elongation factor 1 alpha 1)
- NFKB1 (nuclear factor kappa B subunit 1)
- ANKRD33B (ankyrin repeat domain 33B)
- ATXN1 (ataxin 1)
- ARIH1 (ariadne RBR E3 ubiquitin protein ligase 1)
- RPS2 (ribosomal protein S2)
- MPRIP (myosin phosphatase Rho interacting protein)
- AGAP1 (ArfGAP with GTPase domain, ankyrin repeat and PH domain 1)
- SET (SET nuclear proto-oncogene)
- TEAD1 (TEA domain transcription factor 1)
- LPP (LIM domain containing preferred translocation partner in lipoma)
- EPB41L2 (erythrocyte membrane protein band 4.1 like 2)
- DSPP (dentin sialophosphoprotein)
- DSG2 (desmoglein 2)
- RYBP (RING1 and YY1 binding protein)
- CRIM1 (cysteine rich transmembrane BMP regulator 1)
- FOSB (FosB proto-oncogene, AP-1 transcription factor subunit)
- FXR1 (FMR1 autosomal homolog 1)
- HNRNPC (heterogeneous nuclear ribonucleoprotein C)
- ANXA1 (annexin A1)
- MACF1 (microtubule actin crosslinking factor 1)
- TPM3 (tropomyosin 3)
- SQSTM1 (sequestosome 1)
- YBX1 (Y-box binding protein 1)
- MACC1 (MET transcriptional regulator MACC1)

Decreased expression (100):
- TMSB10 (thymosin beta 10)
- TPT1 (tumor protein, translationally-controlled 1)
- PTMA (prothymosin alpha)
- MT2A (metallothionein 2A)
- RPL35A (ribosomal protein L35a)
- HSPA5 (heat shock protein family A (Hsp70) member 5)
- RHEX (regulator of hemoglobinization and erythroid cell expansion)
- HNRNPH1 (heterogeneous nuclear ribonucleoprotein H1)
- RPLP2 (ribosomal protein lateral stalk subunit P2)
- RPS19 (ribosomal protein S19)
- RPL31 (ribosomal protein L31)
- RPL32 (ribosomal protein L32)
- RPS29 (ribosomal protein S29)
- MYL12A (myosin light chain 12A)
- RPL37A (ribosomal protein L37a)
- RPLP1 (ribosomal protein lateral stalk subunit P1)
- RPS27A (ribosomal protein S27a)
- RPL38 (ribosomal protein L38)
- RPL19 (ribosomal protein L19)
- RPS24 (ribosomal protein S24)
- RPS3 (ribosomal protein S3)
- BICD1 (BICD cargo adaptor 1)
- RPL9 (ribosomal protein L9)
- RPS13 (ribosomal protein S13)
- RPS25 (ribosomal protein S25)
- RPL34 (ribosomal protein L34)
- RPS21 (ribosomal protein S21)
- RPL26 (ribosomal protein L26)
- RPS23 (ribosomal protein S23)
- YWHAB (tyrosine 3-monooxygenase/tryptophan 5-monooxygenase activation protein beta)
- RPL36 (ribosomal protein L36)
- TM9SF3 (transmembrane 9 superfamily member 3)
- EIF5B (eukaryotic translation initiation factor 5B)
- DSCAML1 (DS cell adhesion molecule like 1)
- UQCRB (ubiquinol-cytochrome c reductase binding protein)
- RPS15 (ribosomal protein S15)
- MYL12B (myosin light chain 12B)
- RPS11 (ribosomal protein S11)
- RPL37 (ribosomal protein L37)
- DLC1 (DLC1 Rho GTPase activating protein)
- RPS8 (ribosomal protein S8)
- RBM25 (RNA binding motif protein 25)
- WSB1 (WD repeat and SOCS box containing 1)
- GCC2 (GRIP and coiled-coil domain containing 2)
- RPL36A (ribosomal protein L36a)
- EIF1 (eukaryotic translation initiation factor 1)
- NUCKS1 (nuclear casein kinase and cyclin dependent kinase substrate 1)
- RPS10 (ribosomal protein S10)
- RPL7A (ribosomal protein L7a)
- RPL23 (ribosomal protein L23)
- ZBTB20 (zinc finger and BTB domain containing 20)
- RAN (RAN, member RAS oncogene family)
- ANKRD10 (ankyrin repeat domain 10)
- RPL28 (ribosomal protein L28)
- SLC25A5 (solute carrier family 25 member 5)
- CHCHD2 (coiled-coil-helix-coiled-coil-helix domain containing 2)
- TMSB4X (thymosin beta 4 X-linked)
- VDAC1 (voltage dependent anion channel 1)
- SCD (stearoyl-CoA desaturase)
- RPS16 (ribosomal protein S16)
- DDX5 (DEAD-box helicase 5)
- RPS14 (ribosomal protein S14)
- PCED1B (PC-esterase domain containing 1B)
- GSTP1 (glutathione S-transferase pi 1)
- ZMYND8 (zinc finger MYND-type containing 8)
- RPL30 (ribosomal protein L30)
- EDF1 (endothelial differentiation related factor 1)
- PNISR (PNN interacting serine and arginine rich protein)
- ACACA (acetyl-CoA carboxylase alpha)
- ARL6IP1 (ARL6 interacting reticulophagy regulator 1)
- TUBB4B (tubulin beta 4B class IVb)
- CAP1 (cyclase associated actin cytoskeleton regulatory protein 1)
- FIGN (fidgetin, microtubule severing factor)
- MT1X (metallothionein 1X)
- RPL35 (ribosomal protein L35)
- RPL27 (ribosomal protein L27)
- POU5F1 (POU class 5 homeobox 1)
- PHLDB2 (pleckstrin homology like domain family B member 2)
- DCBLD2 (discoidin, CUB and LCCL domain containing 2)
- S100A11 (S100 calcium binding protein A11)
- HNRNPAB (heterogeneous nuclear ribonucleoprotein A/B)
- DEK (DEK proto-oncogene)
- SLC25A37 (solute carrier family 25 member 37)
- LMNA (lamin A/C)
- RPS12 (ribosomal protein S12)
- ZRANB2 (zinc finger RANBP2-type containing 2)
- TUBB (tubulin beta class I)
- LITAF (lipopolysaccharide induced TNF factor)
- KHSRP (KH-type splicing regulatory protein)
- THOC2 (THO complex subunit 2)
- MAML2 (mastermind like transcriptional coactivator 2)
- ZBTB7A (zinc finger and BTB domain containing 7A)
- CALM1 (calmodulin 1)
- NME2 (NME/NM23 nucleoside diphosphate kinase 2)
- TRIM56 (tripartite motif containing 56)
- NDFIP1 (Nedd4 family interacting protein 1)
- RPL36AL (ribosomal protein L36a like)
- DLG1 (discs large MAGUK scaffold protein 1)
- SERF2 (small EDRK-rich factor 2)
- RPL5 (ribosomal protein L5)
